Organism: Homo sapiens
Source: Harmonizome dataset CMAP Signatures of Differentially Expressed Genes for Small Molecules
Set type: small molecule perturbation
Association: gene-small molecule associations by differential expression of gene following small molecule perturbation
Measurement: gene expression by microarray

Increased expression (99):
- ABCA2 (ATP binding cassette subfamily A member 2)
- AMT (aminomethyltransferase)
- AQP4 (aquaporin 4)
- B4GALT6 (beta-1,4-galactosyltransferase 6)
- BIN1 (bridging integrator 1)
- BLTP3B (bridge-like lipid transfer protein family member 3B)
- BMP7 (bone morphogenetic protein 7)
- C6orf47 (chromosome 6 open reading frame 47)
- CBFA2T2 (CBFA2/RUNX1 partner transcriptional co-repressor 2)
- CCDC106 (coiled-coil domain containing 106)
- CCL23 (C-C motif chemokine ligand 23)
- CFP (complement factor properdin)
- CHST4 (carbohydrate sulfotransferase 4)
- CIZ1 (CDKN1A interacting zinc finger protein 1)
- CLDN18 (claudin 18)
- COMT (catechol-O-methyltransferase)
- CRIP1 (cysteine rich protein 1)
- CYP4A22 (cytochrome P450 family 4 subfamily A member 22)
- DOK3 (docking protein 3)
- EFNA5 (ephrin A5)
- EFR3B (EFR3 homolog B)
- EHHADH (enoyl-CoA hydratase and 3-hydroxyacyl CoA dehydrogenase)
- EXT1 (exostosin glycosyltransferase 1)
- FBXW10B (F-box and WD repeat domain containing 10B)
- FER1L4 (fer-1 like family member 4 (pseudogene))
- FKBP8 (FKBP prolyl isomerase 8)
- FKBP9 (FKBP prolyl isomerase 9)
- FXYD3 (FXYD domain containing ion transport regulator 3)
- GJA4 (gap junction protein alpha 4)
- GLP1R (glucagon like peptide 1 receptor)
- H3C6 (H3 clustered histone 6)
- HOMER3 (homer scaffold protein 3)
- HSF1 (heat shock transcription factor 1)
- IAPP (islet amyloid polypeptide)
- IDS (iduronate 2-sulfatase)
- IFT70A (intraflagellar transport 70A)
- IGHG1 (immunoglobulin heavy constant gamma 1 (G1m marker))
- IL36RN (interleukin 36 receptor antagonist)
- JAM3 (junctional adhesion molecule 3)
- JPT2 (Jupiter microtubule associated homolog 2)
- KCNAB1 (potassium voltage-gated channel subfamily A regulatory beta subunit 1)
- LAMP1 (lysosome associated membrane protein 1)
- LHFPL6 (LHFPL tetraspan subfamily member 6)
- LPAR4 (lysophosphatidic acid receptor 4)
- LRP6 (LDL receptor related protein 6)
- MAPRE3 (microtubule associated protein RP/EB family member 3)
- MDM2 (MDM2 proto-oncogene)
- MMP14 (matrix metallopeptidase 14)
- MOB3B (MOB kinase activator 3B)
- MPP2 (MAGUK p55 scaffold protein 2)
- MREG (melanoregulin)
- MSL3 (MSL complex subunit 3)
- MYCN (MYCN proto-oncogene, bHLH transcription factor)
- NCALD (neurocalcin delta)
- NCDN (neurochondrin)
- NCR2 (natural cytotoxicity triggering receptor 2)
- NDE1 (nudE neurodevelopment protein 1)
- NDNF (neuron derived neurotrophic factor)
- NEB (nebulin)
- NUDCD3 (NudC domain containing 3)
- OPA3 (outer mitochondrial membrane lipid metabolism regulator OPA3)
- P2RX7 (purinergic receptor P2X 7)
- PCDH11X (protocadherin 11 X-linked)
- PENK (proenkephalin)
- PHC1 (polyhomeotic homolog 1)
- PICALM (phosphatidylinositol binding clathrin assembly protein)
- PKP1 (plakophilin 1)
- PLIN2 (perilipin 2)
- PLTP (phospholipid transfer protein)
- PRKD2 (protein kinase D2)
- PRSS53 (serine protease 53)
- PSG1 (pregnancy specific beta-1-glycoprotein 1)
- PTP4A3 (protein tyrosine phosphatase 4A3)
- RAB11B (RAB11B, member RAS oncogene family)
- RABGAP1L (RAB GTPase activating protein 1 like)
- REST (RE1 silencing transcription factor)
- RFPL3 (ret finger protein like 3)
- RTEL1 (regulator of telomere elongation helicase 1)
- SETBP1 (SET binding protein 1)
- SIDT2 (SID1 transmembrane family member 2)
- SLC48A1 (solute carrier family 48 member 1)
- SNCA (synuclein alpha)
- SPSB3 (splA/ryanodine receptor domain and SOCS box containing 3)
- ST3GAL4 (ST3 beta-galactoside alpha-2,3-sialyltransferase 4)
- STOM (stomatin)
- SYT11 (synaptotagmin 11)
- TAP2 (transporter 2, ATP binding cassette subfamily B member)
- TAPBPL (TAP binding protein like)
- TCP11L1 (t-complex 11 like 1)
- TECPR2 (tectonin beta-propeller repeat containing 2)
- TGM2 (transglutaminase 2)
- THPO (thrombopoietin)
- TIMM8A (translocase of inner mitochondrial membrane 8A)
- TMBIM1 (transmembrane BAX inhibitor motif containing 1)
- TRAPPC9 (trafficking protein particle complex subunit 9)
- TSSK2 (testis specific serine kinase 2)
- USB1 (U6 snRNA biogenesis phosphodiesterase 1)
- VGLL1 (vestigial like family member 1)
- WNT8B (Wnt family member 8B)

Decreased expression (99):
ABHD3, ACAD10, ACVR2B, ARRB2, ATAD5, BMAL2, BOLA1, BRIP1, C1orf54, CALCOCO1, CDK3, CPTP, CSF1R, CSNK1G3, DBF4B, DEPDC1, DHRS11, DPY19L2P2, DYM, EFHC1, EML4, ERN2, F3, FHIT, GATC,
GNA13, GNL3LP1, GRINA, GTF2I, H2AC13, HCK, IL2RG, ITPKB, KIF18A, LDAF1, LOC729164, LY6E, MACIR, MAGEF1, MANSC1, MAP3K2, MICA, MLPH, MRM1, NOD1, NR1D2, NUS1P3, OTUD3, PCBD1, PCYOX1,
PEX26, PHYH, PIK3C2B, PLEKHM2, PPDPF, RABAC1, RHOC, RIN1, RNF126P1, RNF141, RNF19A, RNF2, RPP38, SENP2, SKA1, SLC12A2, SLC29A3, SLC67A1, SMYD5, SNRPN, SPRY1, SRD5A3, SRGAP2, SSBP3, STIMATE,
SULT1A2, SYNJ2BP, TBX19, TET3, TIMM50, TLR4, TMEM183A, TMEM212, TPK1, TRAPPC13, TRMU, TSPAN13, VASP, VPS54, XPC, XYLT2, YEATS2, ZBED1, ZKSCAN3, ZNF141, ZNF280D, ZNF32, ZNF552, ZNHIT2

Set: ketoprofen-2354
